LJP006 SKBR3 24H-alvocidib-0.12
Homo sapiens, Enrichr library LINCS L1000 Chem Pert

Set type: genes differentially expressed after treatment with a drug or compound
Resource: https://clue.io/

Up-regulated or higher (108):
- CCN2 (cellular communication network factor 2)
- KLHL24 (kelch like family member 24)
- FAM8A1 (family with sequence similarity 8 member A1)
- CXCL8 (C-X-C motif chemokine ligand 8)
- NQO2 (N-ribosyldihydronicotinamide:quinone dehydrogenase 2)
- MXRA7 (matrix remodeling associated 7)
- DENND1A (DENN domain containing 1A)
- CHAC1 (ChaC glutathione specific gamma-glutamylcyclotransferase 1)
- IFITM1 (interferon induced transmembrane protein 1)
- CD3D (CD3 delta subunit of T-cell receptor complex)
- NR4A2 (nuclear receptor subfamily 4 group A member 2)
- IFITM2 (interferon induced transmembrane protein 2)
- RBP4 (retinol binding protein 4)
- LAMP3 (lysosome associated membrane protein 3)
- TLE2 (TLE family member 2, transcriptional corepressor)
- KCTD12 (potassium channel tetramerization domain containing 12)
- TLR4 (toll like receptor 4)
- TRBC1 (T cell receptor beta constant 1)
- C5AR1 (complement C5a receptor 1)
- HTRA1 (HtrA serine peptidase 1)
- STK26 (serine/threonine kinase 26)
- MS4A3 (membrane spanning 4-domains A3)
- SH3BGRL (SH3 domain binding glutamate rich protein like)
- CD74 (CD74 molecule)
- HLA-E (major histocompatibility complex, class I, E)
- PAM (peptidylglycine alpha-amidating monooxygenase)
- PITPNC1 (phosphatidylinositol transfer protein cytoplasmic 1)
- MXI1 (MAX interactor 1, dimerization protein)
- TNIK (TRAF2 and NCK interacting kinase)
- PTX3 (pentraxin 3)
- CTSB (cathepsin B)
- NR1D2 (nuclear receptor subfamily 1 group D member 2)
- FHL1 (four and a half LIM domains 1)
- AK4 (adenylate kinase 4)
- ATP13A3 (ATPase 13A3)
- MARCHF6 (membrane associated ring-CH-type finger 6)
- PTGS1 (prostaglandin-endoperoxide synthase 1)
- GPM6B (glycoprotein M6B)
- ELANE (elastase, neutrophil expressed)
- TTC3 (tetratricopeptide repeat domain 3)
- IGFBP2 (insulin like growth factor binding protein 2)
- GBP1 (guanylate binding protein 1)
- SOD2 (superoxide dismutase 2)
- TIMM22 (translocase of inner mitochondrial membrane 22)
- BMP2 (bone morphogenetic protein 2)
- EPHA3 (EPH receptor A3)
- TFPI2 (tissue factor pathway inhibitor 2)
- CXCL9 (C-X-C motif chemokine ligand 9)
- SLC7A7 (solute carrier family 7 member 7)
- CES2 (carboxylesterase 2)
- HLA-DPA1 (major histocompatibility complex, class II, DP alpha 1)
- MFAP5 (microfibril associated protein 5)
- MBNL2 (muscleblind like splicing regulator 2)
- SEPTIN6 (septin 6)
- ALDH5A1 (aldehyde dehydrogenase 5 family member A1)
- RASGRP1 (RAS guanyl releasing protein 1)
- TENT5A (terminal nucleotidyltransferase 5A)
- ERBB4 (erb-b2 receptor tyrosine kinase 4)
- AP1S2 (adaptor related protein complex 1 subunit sigma 2)
- ZNF292 (zinc finger protein 292)
- AUTS2 (activator of transcription and developmental regulator AUTS2)
- RPL31 (ribosomal protein L31)
- CYFIP2 (cytoplasmic FMR1 interacting protein 2)
- IL32 (interleukin 32)
- STC2 (stanniocalcin 2)
- PRDX2 (peroxiredoxin 2)
- PDZK1 (PDZ domain containing 1)
- CRYL1 (crystallin lambda 1)
- XIST (X inactive specific transcript)
- PIK3R1 (phosphoinositide-3-kinase regulatory subunit 1)
- IGHM (immunoglobulin heavy constant mu)
- ABCC6 (ATP binding cassette subfamily C member 6)
- RETREG1 (reticulophagy regulator 1)
- NACC2 (NACC family member 2)
- TXNIP (thioredoxin interacting protein)
- SMC1A (structural maintenance of chromosomes 1A)
- MAOA (monoamine oxidase A)
- MT1F (metallothionein 1F)
- LOX (lysyl oxidase)
- SERPINF1 (serpin family F member 1)
- ATF3 (activating transcription factor 3)
- FBXO2 (F-box protein 2)
- CDKN1B (cyclin dependent kinase inhibitor 1B)
- BEX1 (brain expressed X-linked 1)
- FTO (FTO alpha-ketoglutarate dependent dioxygenase)
- HDAC6 (histone deacetylase 6)
- NTM (neurotrimin)
- GPX3 (glutathione peroxidase 3)
- SNHG32 (small nucleolar RNA host gene 32)
- CRYAB (crystallin alpha B)
- MINDY1 (MINDY lysine 48 deubiquitinase 1)
- GNAI1 (G protein subunit alpha i1)
- THBS4 (thrombospondin 4)
- ABCA1 (ATP binding cassette subfamily A member 1)
- CALB1 (calbindin 1)
- CCL5 (C-C motif chemokine ligand 5)
- IL2RG (interleukin 2 receptor subunit gamma)
- SRPRA (SRP receptor subunit alpha)
- AMPD3 (adenosine monophosphate deaminase 3)
- SDC2 (syndecan 2)
- TPP1 (tripeptidyl peptidase 1)
- CADM1 (cell adhesion molecule 1)
- AIF1 (allograft inflammatory factor 1)
- ZNF91 (zinc finger protein 91)
- GOLM1 (golgi membrane protein 1)
- CCL20 (C-C motif chemokine ligand 20)
- TIMP3 (TIMP metallopeptidase inhibitor 3)
- PRDM2 (PR/SET domain 2)

Down-regulated or lower (111):
PNP, MUC5B, CEACAM5, KRT5, DTL, TDO2, NPY1R, DHCR24, CYP1B1, AQP3, PSMD3, KRT15, TXLNA, PIP, LMNA, TSPAN13, HSP90AA1, CDC20, ZMIZ1, HSPA8, TRIM29, PTMA, CDC25B, MCAM, PTBP1,
NET1, MSL1, DNAJB1, ZWINT, PCNA, MED24, INHBB, UBE2I, JCHAIN, BAZ1A, GSDMB, CDK1, UAP1, HSD17B2, MMP7, HSPH1, ALDH1A1, SCAND1, CLU, CDC6, DEPP1, FGB, KCNN4, KRT7, TM9SF3,
RRM2, FXYD3, ADO, MAP7, AKR1C3, DLK1, KRT23, HPGD, AKR1C1, SNRPB, ST7, XBP1, ATP1B1, MTHFD2, TACSTD2, VOPP1, IGKC, GPX2, RRBP1, LIMCH1, CASC3, SLPI, ADGRG6, YBX3, KRT18,
S100A7, CSE1L, AHNAK, RPA3, ALCAM, KMO, SDC1, TOP2A, APOD, TMEM97, CACYBP, KRT19, MELK, CEP15, BLMH, SQSTM1, VTCN1, JPT2, AKR1B10, SMC4, XPO1, PLK2, RFC2, CMAHP, CKS1B,
MSMB, GDI2, H2AZ1, AZGP1, H2AZ2, CSTF1, H2AX, OPN3, ELOVL1, HSPA1A, SLC2A1
